Organism: Homo sapiens
Source: Enrichr library HDSigDB Human 2021
Set type: gene signatures collected for Huntington's disease research
Resource: https://www.hdinhd.org/

Genes (114):
IL33 INSIG1 LYZ CAV1 ZCCHC3 PTGES3 TYROBP ETFA CELF2 FBXL3 PGM1 LGALS3BP ZIC3 SLC16A8 DAZAP2 RDH5 C4A ALDH1L1 GRB14 DYNLT3 FXYD6 HCFC1 HFE POLR1F LCN2
NDRG2 ATP5F1A TIMMDC1 MGST1 C1GALT1C1 NOL4 LPAR1 C4B_2 YTHDF2 ICAM1 RBM3 PGRMC1 TAF13 TMEM176B VCAM1 EDNRB RB1 CNKSR2 CABP2 STEAP1 SLCO1C1 DST SELENOP NAP1L5 ACAA2
BMPR1A SLC23A2 IFI27L2 IFI27 SETX EIF4EBP1 KIAA1191 HBA2 IFI27L1 VPS29 GNAQ YWHAE CIRBP GSTM2 HBA1 ACADSB TREM2 CHIA HADHB EPM2AIP1 RAB10 SNCG LGALS3 CLCN3 IDH2
MARCKSL1 HNRNPDL GSTM1 SLC38A5 ETNPPL APH1B ASNS TCEAL1 C4B CCL2 DLD VAT1L OLFML1 RNF11 SLTM GHITM GPX3 DCN PABPC3 REEP6 GSTM5 S100B SPTSSA ALDH6A1 CTNND2
UBE2D3 GABARAPL2 CCL8 SPARCL1 STEAP1B FXYD6P3 SH3BGRL PABPC1 ZFP36L1 LPL ATP6V1A PTPRA ZBTB18 CACNA1G

Gene set: Up-regulated Genes In Cerebellum Of Dox Treated FRDAkd Vs WT Mice At 12 Wk GSE98790
Study: GSE98790
